Organism: Mus musculus (genes given as human orthologs)
Source: Harmonizome dataset GEO Signatures of Differentially Expressed Genes for Gene Perturbations
Set type: gene perturbation
Association: gene-gene associations by differential expression of gene A following perturbation of gene B
Measurement: gene expression by microarray

Increased expression (228):
TMCC3, MYH3, GATA5, NLGN1, ARHGAP20, JUNB, MYC, CISH, CCKBR, SERPINB5, TUBB6, OTULINL, ME2, ST3GAL4, CXCL16, RIN1, CCL2, ANKRD1, GPX1, SELENOM, EHD4, CENPA, PEG3, B3GALT5, CYB561D2,
FXR1, H19, MYH8, SLC66A3, CDKN1A, CDR2, CHMP4B, RPL4, SLC13A2, GALNT7, C1QA, PILRB, VASH2, PPA2, COPRS, RIMS2, MTREX, TUBB2B, PTPRC, YWHAG, TYR, S100G, LYZ, NAPB, STUB1,
NKX2-1, CLEC7A, ATP1A3, DRD3, SMPD3, CCDC6, MYEF2, CIBAR1, CYP7B1, RYR3, GABRB3, MYH4, HLA-DQB1, ADIPOR2, C1QTNF3, EID1, SFTPC, SCN2A, LRR1, RNPEPL1, HGFAC, CD68, ST7L, MIER2, XPO4,
CCDC136, UBE2V1, NRCAM, HLA-DQA1, CABP7, CCDC88A, GTF2A1L, ATP1B4, SLC5A9, ASXL1, TBPL1, CHST4, CD74, SFRP4, ALPK3, POLR3H, GRAP2, MS4A7, HIVEP3, PVALB, HAS1, PIGN, P2RY6, EEFSEC, ASPN,
SLC5A11, FCHO1, SOX2, NKTR, LIG1, SCAP, CD48, HGF, SLC22A4, CST6, SLC39A7, NPR3, SNTG2, PCP2, HLA-DMA, HLA-DRB5, CNTNAP4, MITF, SPHK1, POU1F1, STBD1, CTSZ, CTSS, PLRG1, ICAM4,
PYY, PROM2, SLC12A8, MPZL2, RIBC2, RPL7L1, TBC1D20, INTS9, MFN2, SLC26A2, SMC2, RNF25, ZPR1, STRC, TNFRSF9, NPNT, HAUS2, ACHE, CD53, ADGRE1, TYROBP, CYP4F12, PDRG1, S100A4, DNAH1,
SERPINB7, PFDN5, TRIB3, CAPN12, SLC16A4, APOBEC1, CCNE2, ROBO3, NKD2, TIMP1, UPK2, GPNMB, LGALS3, IFRD1, COL4A5, CCL25, IGF2, KCNE5, TMEM135, SLC44A2, LY86, DEGS1, NTRK2, MPEG1, PYCR1,
SOCS3, CPNE2, SDF2, STC2, GLRB, TARDBP, RAD51, MRC1, UBD, PLAC8, NDRG4, COX7A2, MYOG, SLC11A1, PPT2, MAP3K20, COMP, LAPTM5, CKS1B, SCMH1, IFNG, SLC4A3, COX19, SNRPB2, COMMD9,
SNX14, POSTN, GBA2, TMEM116, SUMF1, COL9A1, NIF3L1, FCGR2A, CHRNB1, CASP8AP2, CLDN14, MTHFD2, LPAR4, OVGP1, CLEC10A, POMC, MYBPH, CLIC4, TNFRSF12A, TLCD4, UCHL1, ACTR10, SLC6A14, SNAP23, KIF3C,
PANX1, CPXM1, LAT2

Decreased expression (250):
ABCB6, ABCC5, ABHD10, ABR, ACOT2, ADAM23, ADGRL4, ADH1C, ADHFE1, ADSS2, ALAD, ALAS2, ALPL, AMPH, APTX, AQP4, AQP7, ARAP2, ARRDC1, AS3MT, ASB15, ASB4, ASL, ATP1A2, AUP1,
AVIL, BABAM1, BARX2, BBOX1, BHMT2, CA14, CA4, CAMK1G, CAPRIN1, CAV1, CCDC86, CCRL2, CD1D, CDH22, CEBPZ, CETN1, CHAC1, CHMP4C, CHRNA1, CHRNA2, CIITA, CLCA1, CLDN5, CLYBL, COXFA4,
CTH, CTRL, CXCL12, DACH2, DAPP1, DCTN2, DDIT4L, DGAT2, DHRS4, DIPK1B, DKK2, DLC1, DTL, DUSP1, DUSP9, DYNC1LI1, ECH1, EEPD1, EFNA1, EGFL7, ELK1, ELOC, EMCN, ENPP2, EP400,
EPHX2, FABP5, FBP2, FXYD6, GALNT10, GDA, GEM, GHRHR, GINM1, GLUD1, GNMT, GPBP1L1, GRB14, GRID2IP, GRTP1, GSTM1, GUCY1B1, H2BC18, HADHA, HAL, HAPLN1, HIGD1B, HNMT, HOXA5, HPD,
HRH3, ICAM2, IL13RA2, IL15, ISOC1, ITGAV, ITGB3, IZUMO1R, KANK3, KCNA5, KCNJ8, KRT15, LCMT2, LEP, LIMS2, LONP1, LPCAT3, LRG1, LSM2, LTB4R2, MAGIX, MAP3K2, MBP, MED1, METAP1,
MICAL1, MLLT11, MMD, MPI, MRPL30, MSRB2, MTA2, MYL10, MYL9, MYO1F, MYO5B, NCOA3, NHERF4, NHSL1, NOAZFP, NPPC, NTS, OBI1, OPLAH, PADI2, PAGR1, PARN, PCNP, PECAM1, PECR,
PEX14, PFKFB1, PIK3R4, PLBD1, PLIN5, POLE4, PON3, PPDPF, PPM1G, PPP1R14A, PPP1R1A, PPP5C, PRAF2, PRKCG, PRKCH, PRRX1, PRSS12, PSMB10, PTPRB, PTTG1, RAMP2, RANGRF, RASAL3, RASSF9, RBP7,
RCBTB1, RGS4, RGS5, RGS8, RHOU, RNF208, RNF4, ROBO4, RPL22, RPS2, RUSC1, SEL1L, SEMA3A, SEMA3F, SERPINB2, SERPINE1, SET, SHE, SIRT4, SLC15A5, SLC1A4, SLC40A1, SLC60A1, SMAD6, SMARCAD1,
SMIM12, SNCG, SOCS4, SORBS1, SOX17, SOX18, SOX7, SPNS2, SPOCK1, SPRY2, SPTBN1, STEAP4, SUCLG2, SYT5, SYT9, TAGLN, TBX19, TCF15, TCF20, TCP11, TEK, THY1, TIE1, TIMP4, TINAGL1,
TM4SF1, TMEM175, TMEM208, TMEM45B, TMPPE, TPK1, TPP2, TRPC3, TSSK6, TUT7, UGGT1, UNC13B, UNG, USHBP1, USP34, USP8, VASP, VDAC2, VTN, WNK2, WNT8B, WWC1, XDH, YIPF2, ZNF354C

Gene list: YY1_KO_GSE39009_49_mouse_skeletal muscle (6 mo)
Study: GSE39009
Link: http://www.ncbi.nlm.nih.gov/geo/query/acc.cgi?acc=GSE39009
